Rimonabant_A-172
Homo sapiens, Harmonizome dataset Tahoe Therapeutics Tahoe 100M Perturbation Atlas

Rimonabant perturbation in A-172 cell line (Tahoe Therapeutics)

Set type: drug perturbation
Association: gene-drug perturbation associations by differential expression of gene following drug perturbation
Measurement: gene expression by RNA-seq

Increased expression (100):
- MAP1B (microtubule associated protein 1B)
- DCBLD2 (discoidin, CUB and LCCL domain containing 2)
- PLAT (plasminogen activator, tissue type)
- COL5A1 (collagen type V alpha 1 chain)
- DST (dystonin)
- CDH13 (cadherin 13)
- FLNA (filamin A)
- RSAD2 (radical S-adenosyl methionine domain containing 2)
- PODXL (podocalyxin like)
- MAP4K4 (mitogen-activated protein kinase kinase kinase kinase 4)
- RNF213 (ring finger protein 213)
- ZC3HAV1 (zinc finger CCCH-type containing, antiviral 1)
- PRELID2 (PRELI domain containing 2)
- HDAC9 (histone deacetylase 9)
- IFIT2 (interferon induced protein with tetratricopeptide repeats 2)
- MX2 (MX dynamin like GTPase 2)
- RIGI (RNA sensor RIG-I)
- NAV1 (neuron navigator 1)
- SAMD9 (sterile alpha motif domain containing 9)
- LHFPL2 (LHFPL tetraspan subfamily member 2)
- FNDC3B (fibronectin type III domain containing 3B)
- CACNA2D3 (calcium voltage-gated channel auxiliary subunit alpha2delta 3)
- SP100 (SP100 nuclear body protein)
- IFIT3 (interferon induced protein with tetratricopeptide repeats 3)
- FN1 (fibronectin 1)
- CD44 (CD44 molecule (IN blood group))
- AHNAK (AHNAK nucleoprotein)
- ITGA2 (integrin subunit alpha 2)
- FSTL1 (follistatin like 1)
- PRSS23 (serine protease 23)
- SLC39A11 (solute carrier family 39 member 11)
- PLEC (plectin)
- STAT1 (signal transducer and activator of transcription 1)
- LOX (lysyl oxidase)
- IFIT1 (interferon induced protein with tetratricopeptide repeats 1)
- INTS6 (integrator complex subunit 6)
- VEGFC (vascular endothelial growth factor C)
- NEK7 (NIMA related kinase 7)
- PARP14 (poly(ADP-ribose) polymerase family member 14)
- IGFBP3 (insulin like growth factor binding protein 3)
- WWTR1 (WW domain containing transcription regulator 1)
- EIF2AK2 (eukaryotic translation initiation factor 2 alpha kinase 2)
- EGFR (epidermal growth factor receptor)
- RPS6KC1 (ribosomal protein S6 kinase C1)
- ABL2 (ABL proto-oncogene 2, non-receptor tyrosine kinase)
- PLXNA2 (plexin A2)
- TRIO (trio Rho guanine nucleotide exchange factor)
- SH3KBP1 (SH3 domain containing kinase binding protein 1)
- GLIS3 (GLIS family zinc finger 3)
- L1CAM (L1 cell adhesion molecule)
- PDE4D (phosphodiesterase 4D)
- HNRNPA2B1 (heterogeneous nuclear ribonucleoprotein A2/B1)
- HSPA5 (heat shock protein family A (Hsp70) member 5)
- SERPINE1 (serpin family E member 1)
- IGFN1 (immunoglobulin like and fibronectin type III domain containing 1)
- WARS1 (tryptophanyl-tRNA synthetase 1)
- CTNNA1 (catenin alpha 1)
- MBNL1 (muscleblind like splicing regulator 1)
- SPTAN1 (spectrin alpha, non-erythrocytic 1)
- PCDH7 (protocadherin 7)
- MACF1 (microtubule actin crosslinking factor 1)
- NHS (NHS actin remodeling regulator)
- IMMP2L (inner mitochondrial membrane peptidase subunit 2)
- DOCK5 (dedicator of cytokinesis 5)
- JAZF1 (JAZF zinc finger 1)
- HSP90AA1 (heat shock protein 90 alpha family class A member 1)
- ADAR (adenosine deaminase RNA specific)
- RASAL2 (RAS protein activator like 2)
- EFNA5 (ephrin A5)
- TFPI (tissue factor pathway inhibitor)
- GOLGB1 (golgin B1)
- COL8A1 (collagen type VIII alpha 1 chain)
- MB21D2 (Mab-21 domain containing 2)
- DCLK2 (doublecortin like kinase 2)
- IFIH1 (interferon induced with helicase C domain 1)
- SEMA5A (semaphorin 5A)
- HERC4 (HECT and RLD domain containing E3 ubiquitin protein ligase 4)
- IFI16 (interferon gamma inducible protein 16)
- ZBTB20 (zinc finger and BTB domain containing 20)
- LRRFIP1 (LRR binding FLII interacting protein 1)
- OAS2 (2'-5'-oligoadenylate synthetase 2)
- CLTC (clathrin heavy chain)
- MYOF (myoferlin)
- SON (SON DNA and RNA binding protein)
- ZSWIM6 (zinc finger SWIM-type containing 6)
- E2F7 (E2F transcription factor 7)
- DDR2 (discoidin domain receptor tyrosine kinase 2)
- SPTBN1 (spectrin beta, non-erythrocytic 1)
- TLE4 (TLE family member 4, transcriptional corepressor)
- NIBAN1 (niban apoptosis regulator 1)
- DDX60L (DExD/H-box 60 like)
- OBSCN (obscurin, cytoskeletal calmodulin and titin-interacting RhoGEF)
- BRIP1 (BRCA1 interacting DNA helicase 1)
- EXT1 (exostosin glycosyltransferase 1)
- VCL (vinculin)
- HDLBP (high density lipoprotein binding protein)
- SH3RF1 (SH3 domain containing ring finger 1)
- TRIP12 (thyroid hormone receptor interactor 12)
- ALCAM (activated leukocyte cell adhesion molecule)
- FNDC3A (fibronectin type III domain containing 3A)

Decreased expression (100):
VIM, GAPDH, DLG1, PTMA, S100A6, UBC, ELL2, TPM4, HSP90AB1, KCNMA1, HSP90B1, SCD, ANXA2, P4HB, ABCA1, ZEB1, NDRG1, PDIA3, MT2A, SH3BP5, RPS6, FTL, TMSB10, SIPA1L3, CD99,
CCND1, COL3A1, P4HA1, CD109, SPARC, FTH1, RPS8, CSTB, RAI1, TPT1, RTN4, JUN, INSIG1, RPS27A, RPL23, RPL37A, DDIT4, GOLGA4, RNF168, RPLP1, FAM107B, RHOBTB3, TNFRSF10B, VDAC1, ADM,
STC1, RPL12, MYADM, TANC2, RPS3, RPL35A, SBF2, CAVIN1, ARL6IP1, TM4SF1, S100A10, ZFP36L1, SLC38A1, KLF7, IRF2BP2, MXI1, PABPC1, TMSB4X, CALR, KDM3A, RPL26, SERPINE2, RPS12, RPL19, HLA-E,
SLC25A37, RPL28, EEF2, DPYSL2, RPLP2, SQSTM1, MMP12, RPL37, BHLHE40, NAMPT, NAP1L1, WDR45B, AGPAT5, AKT3, ETS1, EIF1, RPS2, RNMT, RPL34, ARPC2, ABI3BP, PPP1R15A, UBE2B, GGNBP2, HSPA9
